Gene list: LJP005 HS578T 24H-PF-431396-0.37
Species: Homo sapiens
Database: Enrichr library LINCS L1000 Chem Pert
Set type: genes differentially expressed after treatment with a drug or compound
Resource: https://clue.io/

Up-regulated or higher (48):
- LY96 (lymphocyte antigen 96)
- HTATIP2 (HIV-1 Tat interactive protein 2)
- CD58 (CD58 molecule)
- FGFR2 (fibroblast growth factor receptor 2)
- CD300A (CD300a molecule)
- HSD17B11 (hydroxysteroid 17-beta dehydrogenase 11)
- GPX3 (glutathione peroxidase 3)
- CXCR4 (C-X-C motif chemokine receptor 4)
- METTL9 (methyltransferase 9, His-X-His N1(pi)-histidine)
- SH3BGRL (SH3 domain binding glutamate rich protein like)
- S100A9 (S100 calcium binding protein A9)
- COL14A1 (collagen type XIV alpha 1 chain)
- NTS (neurotensin)
- NTRK2 (neurotrophic receptor tyrosine kinase 2)
- CRYAB (crystallin alpha B)
- MCOLN1 (mucolipin TRP cation channel 1)
- GZMA (granzyme A)
- DUSP22 (dual specificity phosphatase 22)
- MT1M (metallothionein 1M)
- SERPINF1 (serpin family F member 1)
- TOX3 (TOX high mobility group box family member 3)
- TFF3 (trefoil factor 3)
- RAB9A (RAB9A, member RAS oncogene family)
- MMP12 (matrix metallopeptidase 12)
- RNF11 (ring finger protein 11)
- RPL37A (ribosomal protein L37a)
- FHL1 (four and a half LIM domains 1)
- THAP11 (THAP domain containing 11)
- CD163 (CD163 molecule)
- BEX3 (brain expressed X-linked 3)
- IL1R2 (interleukin 1 receptor type 2)
- NUPR1 (nuclear protein 1, transcriptional regulator)
- TSPAN6 (tetraspanin 6)
- S100A12 (S100 calcium binding protein A12)
- ABCG1 (ATP binding cassette subfamily G member 1)
- TMEM45A (transmembrane protein 45A)
- GSN (gelsolin)
- PRKCQ (protein kinase C theta)
- CCL5 (C-C motif chemokine ligand 5)
- CSF2RB (colony stimulating factor 2 receptor subunit beta)
- VCAM1 (vascular cell adhesion molecule 1)
- FABP4 (fatty acid binding protein 4)
- POSTN (periostin)
- NKG7 (natural killer cell granule protein 7)
- HOXC6 (homeobox C6)
- PRKCZ (protein kinase C zeta)
- NDRG1 (N-myc downstream regulated 1)
- LAMP5 (lysosome associated membrane protein 5)

Down-regulated or lower (23):
ARHGAP29, CENPU, CRABP2, DDAH1, DKK1, EMP1, FEN1, FOSL1, IFRD2, IGFBP5, MME, MRPS16, MSLN, NRIP1, NUP85, PDE8B, POLE2, RGCC, RNASEH2A, SERPINA1, SMAD1, TIMELESS, TUBB4B
